# KSR1_knockout_126_GSE28228

Organism: Homo sapiens
Source: Enrichr library Kinase Perturbations from GEO
Set type: genes differentially expressed after knockdown, knockout, mutation or overexpression of the named gene
Resource: http://www.ncbi.nlm.nih.gov/geo/

Up-regulated or higher (300):
AARS1, ABCD3, ADAM10, ADCY9, ADK, AK1, AMOT, AMOTL2, ANAPC2, ANKRD46, ANTXR2, AOX1, AP3B1, AP4S1, APAF1, ARL14EP, ARL6IP1, ARMCX2, ARSA, ASNS, ASNSD1, ATAD2B, ATF2, ATF5, ATP6V0D1,
ATRAID, ATXN10, BAG1, BAG3, BCKDHB, BECN1, BGN, BHLHE40, BLTP3A, C6orf89, CACNA1G, CALU, CASP7, CCN4, CCN5, CD81, CDC16, CDC50A, CEBPG, CHPT1, CLEC11A, CLIC4, CLIP1, CLK1, CNPY2,
COL1A2, COL5A1, COL6A1, COL6A3, COMMD5, COPG1, COPRS, CPQ, CRTAP, CSDE1, CSNK1A1, CSRP1, CSTF2T, CSTF3, CXCL12, CXXC5, DBN1, DCTN5, DDIT4, DDX5, DERL1, DGUOK, DHRS7, DLG1, DLX2,
DNM1L, DPM2, DYNC1H1, EIF3J, EIF4G2, ELMOD3, ELOVL5, EMB, ENTR1, EXOSC4, FBLN2, FBXW4, FER, FERMT2, FKBP11, FKBP7, FKBP9, FMOD, FN1, FNBP4, FOXO3, FTO, GAA, GAB1, GALNT11,
GARS1, GHITM, GHR, GLCE, GLO1, GOLGA5, GORASP2, GP1BB, GPAM, GSTM1, GSTM3, GSTZ1, GUSB, H1-2, H2AZ2, HCCS, HDLBP, HERPUD1, HLX, HNRNPH3, HNRNPUL2, HOXD8, HSD17B11, HSPA2, IFT70B,
IGF2R, IGFBP6, INPP5B, ISCA1, ISOC1, ITFG1, ITPKB, KCTD17, KDELR1, KDELR3, KDM3B, LAMTOR1, LANCL1, LARS1, LEPROT, LIMA1, LMF1, LOX, LRP6, LRRC8A, LTV1, LXN, LYRM2, LYSMD2, MAEA,
MARS1, MBD1, MBTPS1, MCFD2, MCM3AP, MDFIC, MEIS2, MINPP1, MOB1A, MORF4L2, MRPL24, MRPL4, MRPS26, MRPS28, MSL1, MTARC2, MTFR1L, MTSS2, MTX2, MYCBP2, MYO1B, MZT2A, NAA38, NAA60, NDUFA6,
NDUFA8, NDUFB11, NDUFS2, NDUFS3, NDUFV3, NPY1R, NTPCR, OGN, OSBPL1A, OSMR, P3H3, P3H4, P4HA1, PCYOX1, PDCD4, PEX2, PGRMC1, PHF12, PHKA2, PIP4P2, PKD2, PLD1, PLPP3, PMP22, PPIC,
PPP1R15B, PRADC1, PRDX3, PRRC1, PSMC3, PSMG1, PSPH, PTGER2, QDPR, QRICH1, RAB28, RAB5A, RAB8A, RABEP1, RASA4, RCBTB1, RIOK3, RNF14, RNF181, RNF6, ROR1, RPL22, RPRD1B, RSPO2, SAR1A,
SARAF, SEC13, SEC22B, SEC23A, SEC31A, SERP1, SERPINH1, SESN1, SGCB, SH3BGRL, SKI, SLC1A4, SLC25A17, SLC25A39, SLC35B2, SLC39A7, SLC50A1, SLC71A2, SLC7A5, SLIRP, SMPD2, SORBS1, SPARC, SQLE, SRA1,
SSRP1, STAR, STT3B, STX18, STX7, SUN2, SWI5, SYNPO, TADA1, TBCE, TBL2, TCF7L1, TFCP2, THBS2, TLE3, TM7SF3, TMEFF1, TMEM14C, TOM1, TP53BP1, TRIM21, TRIP12, TSPAN4, TXN2, TXNDC5,
UBAC1, UBE2B, UBE2D3, UBL4A, UBXN1, UGP2, ULK2, UNC50, USP8, USP9X, VCAN, VDAC3, VKORC1, VPS26B, VPS4A, WDR13, WLS, YIPF1, YME1L1, ZFHX3, ZFP36L1, ZFP62, ZMYND11, ZNF35, ZSCAN26

Down-regulated or lower (300):
AADAT, ABCB7, ABHD5, ACKR3, ACSL5, ACTR2, ADAM8, ADIPOR2, ADRB1, AIMP2, AK2, ALAD, ALOX15, ANGPT1, ANKRD1, AOC1, AP1S1, APEX1, AREG, ARHGEF7, ARIH2, ART5, ASPM, ATG7, ATP5MC1,
ATP6V0E2, AUP1, AURKB, B3GALT6, BACC1, BCL6B, BLNK, BMAL1, BTG1, C2, C6orf136, CAP1, CAPG, CASP2, CCND3, CCT2, CCT5, CD2AP, CD9, CDC5L, CDR2, CELF2, CGA, CITED2, CKS1B,
CLCN3, CMIP, COCH, CORO1C, CSNK2A2, CST3, CTNNAL1, CTSV, CXADR, CYB5B, CYTIP, D2HGDH, DAB2, DAPK2, DBNDD2, DCAF1, DCPS, DCTPP1, DDX24, DDX41, DDX56, DHCR24, DNAJB6, DNPEP, DOK1,
DPYSL3, DUSP19, EEF1AKMT1, EFNA1, EIF2B4, ELK1, EMP3, EPS8, ERBB3, ERRFI1, ESRP2, ETHE1, EYA1, EZR, F9, FANCC, FKBP5, FLII, FRYL, FST, FXYD5, FZD6, GAP43, GBX2, GCNT1,
GFUS, GGCT, GGH, GLRX, GMIP, GPC1, GPN2, GPN3, GTF2F2, H2AX, H2AZ1, HACD3, HAS1, HBZ, HDAC1, HIPK1, HIVEP2, HMBS, HOPX, HOXD10, HTR7, IER3, IL27RA, IL33R, ING1,
IPO11, ITGA6, ITGB7, JARID2, JPT1, JUNB, KANSL2, KCNH2, KLC1, KLF13, KLF5, KPNA3, KRT6B, LBR, LDAF1, LDLR, LEFTY1, LGALS3, LHX9, LIG1, LIN7C, LLGL1, LPGAT1, LYPLA1, MAP1S,
MAP6, MAPK12, MAPK14, MAPK6, MBD4, MED22, MEMO1, METTL26, MINDY1, MKI67, MRC1, MRPL28, MRPL34, MRPS12, MRPS18A, MRPS24, MYC, MYCL, MYPOP, NAB1, NABP1, NEDD8, NFKB1, NHERF1, NMT2,
NMUR1, NOP10, NPEPPS, NRAS, NUDCD2, NUP62, ODC1, ODF1, ORMDL2, PCDHA13, PCLAF, PDCD2L, PDLIM1, PFN2, PHC2, PHF7, PHLDA1, PKIA, PKM, PLAUR, PNPLA2, PNPT1, PNRC1, POLR2D, POU2F3,
POU3F2, PPA1, PPP1R14B, PPP1R2, PPP4C, PRC1, PRDX6, PRKG2, PROCR, PRPS1, PSMB5, PSMD10, PSMD11, PSPN, PSTPIP1, PTCH1, PTGDS, PTGIS, PTGS1, PTPRE, QNG1, RAB33B, RAB3B, RAB3IP, RAC2,
RBM15, RBM38, REPIN1, RHOC, RNASEH2C, RNF208, RNH1, RNPS1, ROCK1, S100A3, SAE1, SARNP, SDHAF2, SEBOX, SERPINB6, SFR1, SGK1, SHMT1, SIAE, SLC25A19, SLC29A2, SLC35E4, SLC38A5, SLC48A1, SLC6A6,
SMS, SNCA, SNX17, SOAT1, SOX11, SPP1, SPTSSA, ST3GAL1, STK36, SUGT1, SYNGR2, TALDO1, TBK1, TEAD4, TENM4, TERF2IP, TGIF1, TIMP1, TMEM62, TNFAIP3, TNK2, TPGS2, TRIR, TTC1, TUFM,
TUFT1, TWF2, TWIST2, UBA3, UCHL1, UCK2, UGDH, UNC119B, UPP1, USP10, USP2, USP3, VAV1, VMA12, WNT10A, WNT6, WWC1, XCR1, YKT6, YWHAQ, ZBTB37, ZC3H3, ZNF143, ZNHIT1, ZWINT

Study: GSE28228
